Set: GSE229978 4 V 7 MORPHINE MOUSE
Species: Mus musculus
Database: Enrichr library RummaGEO DrugPerturbations 2025
Study: GSE229978
Set type: genes differentially expressed after treatment with a drug or compound
Resource: https://rummageo.com/

Up-regulated or higher (253):
Adipor2, Adra1d, Agfg1, Ap1g1, Arfgef1, Arhgap31, Arid5a, Arid5b, Arl5b, Arrdc3, Ascc3, Atad2b, Ate1, Atg2b, Atm, Atp11a, Atp7b, Atxn7, Avl9, Baz1a, Birc6, Camk1g, Cand1, Casp8ap2, Cbl,
Ccar1, Ccnt1, Cep170, Cep350, Cers6, Chd6, Chml, Cldn1, Clock, Cmtm4, Col25a1, Coq10b, Cpm, Cpsf6, Creb1, Creb3l2, Crebl2, Crebrf, Crkl, Csmd3, Cstf2, Cyp19a1, DEFB129, Dennd5b, Dhx15,
Dmd, Dmxl1, Dmxl2, Dnajb4, Dnajc3, Dock11, Dop1a, Dusp4, Dync2h1, Dzank1, Ecpas, Edem3, Elmod2, Emilin2, Epha6, Erbb4, F13a1, Fam135b, Fam13b, Fam167a, Fam91a1, Fastkd5, Fbxl5, Fbxo33, Fndc3a,
Fosl2, Fryl, Fsd1l, Fxr1, Fzd4, Gna13, Gpr132, Gpt2, Gspt1, Gtf3c3, Helz, Hif3a, Hook3, Hsf2, Hsp90b1, Hspa4l, Hspa5, Hycc2, Igsf9b, Il1rap, Immp1l, Rif1, Ints8, Ipo8, Irs2,
Jmjd1c, Kbtbd2, Kcnn2, Khsrp, Klf12, Klf15, Klhl11, Kmt2c, Lars2, Lcor, Tgs1, Lnpep, Lonrf2, Lonrf3, Lpin1, Lrrc1, Luc7l, Map3k19, Map3k6, Gckr, Mapk6, Marf1, Mat2a, Mdn1, Mlec,
Mon2, Ms4a7, Mtmr2, Mycbp2, Myo9a, Nde1, Nexmif, Nfe2l2, Nkain3, Noct, Nsd2, Nsd3, Ntrk3, Nufip2, Nup98, Obi1, Ogfod1, Ogt, Ormdl1, Pak3, Pak5, Papola, Pard3, Pde4d, Pdia4,
Pdk4, Pgap1, Phc3, Phf8, Plekhf1, Plin4, Ppp2r1b, Prpf4b, Ptch1, Ralgapa1, Ralgps1, Ranbp2, Rasd1, Rb1, Rb1cc1, Rbfox2, Rc3h1, Rcor1, Rere, Rfx7, Rictor, Rin2, Rnft1, Rpgrip1l, Rsbn1,
Sacs, Scai, Sfpq, Sgcd, Sgk1, Sik2, Sike1, Skic3, Slc12a6, Slc26a1, Slc5a3, Slc9a7, Slf2, Smarcad1, Smg1, Smim3, Snx14, Son, Srsf10, Ssh2, Syt14, Taf1, Taf2, Tasor2, Tbc1d4,
Tcim, Tead1, Tex10, Tinagl1, Tiparp, Tjp1, Tlr4, Tlr7, Tmem60, Tmod2, Tmtc3, Tnks, Tnpo1, Tnrc6a, Tra2a, Trip11, Trip12, Tsc22d3, Ttc3, Tubgcp4, Tulp4, Txnip, Uba6, Ube4a, Ubn2,
Ubr1, Uhrf2, Usp34, Usp48, Usp53, Usp9x, Vcl, Vcpip1, Vps13c, Vps54, Wac, Wnk3, Xpo7, Ythdc1, Zbtb1, Zbtb11, Zbtb16, Zbtb37, Zc3h15, Zdbf2, Zfp207, Zfp280d, Zfp322a, Zfp638, Zfp655,
Zkscan8, ZNF605, Zscan26

Down-regulated or lower (96):
- S100a1 (S100 calcium binding protein A1)
- R3hcc1 (R3H domain and coiled-coil containing 1)
- Fdx2 (ferredoxin 2)
- H1f0 (H1.0 linker histone)
- Hspb3 (heat shock protein family B (small) member 3)
- Hnrnpdl (heterogeneous nuclear ribonucleoprotein D-like)
- Nkx2-3 (NK2 homeobox 3)
- Lmtk3 (lemur tyrosine kinase 3)
- Zfp575 (zinc finger protein 575)
- Mdp1 (magnesium-dependent phosphatase 1)
- Ccdc107 (coiled-coil domain containing 107)
- Plekho2 (pleckstrin homology domain containing O2)
- Egfl7 (EGF-like domain 7)
- Ndufaf3 (NADH:ubiquinone oxidoreductase complex assembly factor 3)
- Slc22a8 (solute carrier family 22 (organic anion transporter), member 8)
- B3galt4 (UDP-Gal:betaGlcNAc beta 1,3-galactosyltransferase, polypeptide 4)
- Vtn (vitronectin)
- Ubxn1 (UBX domain protein 1)
- Ndufa13 (NADH:ubiquinone oxidoreductase subunit A13)
- Haghl (hydroxyacylglutathione hydrolase-like)
- Ptch2 (patched 2)
- Cldn5 (claudin 5)
- Fastk (Fas-activated serine/threonine kinase)
- Fam181a (family with sequence similarity 181, member A)
- Coq7 (demethyl-Q 7)
- Lrrc4b (leucine rich repeat containing 4B)
- Edf1 (endothelial differentiation-related factor 1)
- Opalin (oligodendrocytic myelin paranodal and inner loop protein)
- Rpl38 (ribosomal protein L38)
- Mical1 (microtubule associated monooxygenase, calponin and LIM domain containing 1)
- Cnpy3 (canopy FGF signaling regulator 3)
- Mpnd (MPN domain containing)
- Mageh1 (MAGE family member H1)
- Loricrin (loricrin cornified envelope precursor protein)
- Tnfsf10 (tumor necrosis factor (ligand) superfamily, member 10)
- Rpl36 (ribosomal protein L36)
- Atp5me (ATP synthase membrane subunit e)
- Matk (megakaryocyte-associated tyrosine kinase)
- Reep2 (receptor accessory protein 2)
- Cirbp (cold inducible RNA binding protein)
- Dtx3 (deltex 3, E3 ubiquitin ligase)
- Igsf8 (immunoglobulin superfamily, member 8)
- Rpp25 (ribonuclease P/MRP 25 subunit)
- Bsg (basigin)
- Timm13 (translocase of inner mitochondrial membrane 13)
- Fndc10 (fibronectin type III domain containing 10)
- Sh3glb2 (SH3-domain GRB2-like endophilin B2)
- H2aj (H2J.A histone)
- Tmem191 (transmembrane protein 191)
- Pltp (phospholipid transfer protein)
- Slc35f2 (solute carrier family 35, member F2)
- Znrd2 (zinc ribbon domain containing 2)
- Sox12 (SRY (sex determining region Y)-box 12)
- Pdgfrb (platelet derived growth factor receptor, beta polypeptide)
- Fzd6 (frizzled class receptor 6)
- Galk1 (galactokinase 1)
- Sdr39u1 (short chain dehydrogenase/reductase family 39U, member 1)
- Tle5 (TLE family member 5, transcriptional modulator)
- Sephs2 (selenophosphate synthetase 2)
- Cilp2 (cartilage intermediate layer protein 2)
- Tceal3 (transcription elongation factor A (SII)-like 3)
- Pcdhgc4 (protocadherin gamma subfamily C, 4)
- Tab1 (TGF-beta activated kinase 1/MAP3K7 binding protein 1)
- Metrn (meteorin, glial cell differentiation regulator)
- Nubp1 (nucleotide binding protein 1)
- Ninl (ninein-like)
- Apcdd1 (adenomatosis polyposis coli down-regulated 1)
- Scand1 (SCAN domain-containing 1)
- Msx2 (msh homeobox 2)
- Bckdk (branched chain ketoacid dehydrogenase kinase)
- Crlf2 (cytokine receptor-like factor 2)
- Olfml3 (olfactomedin-like 3)
- Upf3a (UPF3 regulator of nonsense transcripts homolog A (yeast))
- Denr (density-regulated protein)
- Pym1 (PYM homolog 1, exon junction complex associated factor)
- Igfbp7 (insulin-like growth factor binding protein 7)
- Prkab1 (protein kinase, AMP-activated, beta 1 non-catalytic subunit)
- Ninj1 (ninjurin 1)
- Mfge8 (milk fat globule EGF and factor V/VIII domain containing)
- B3galt6 (UDP-Gal:betaGal beta 1,3-galactosyltransferase, polypeptide 6)
- Mcam (melanoma cell adhesion molecule)
- Bdh1 (3-hydroxybutyrate dehydrogenase, type 1)
- Fcgrt (Fc fragment of IgG receptor and transporter)
- Myh7b (myosin, heavy chain 7B, cardiac muscle, beta)
- Cenpb (centromere protein B)
- Epha8 (Eph receptor A8)
- Cdc42ep1 (CDC42 effector protein 1)
- Fam151a (family with sequence simliarity 151, member A)
- Hnrnpl (heterogeneous nuclear ribonucleoprotein L)
- Sdhaf1 (succinate dehydrogenase complex assembly factor 1)
- Alox12 (arachidonate 12-lipoxygenase)
- Cd248 (CD248 antigen, endosialin)
- Rnf112 (ring finger protein 112)
- Ndufb7 (NADH:ubiquinone oxidoreductase subunit B7)
- Gtf2ird1 (general transcription factor II I repeat domain-containing 1)
- Fgfbp3 (fibroblast growth factor binding protein 3)
